CPC008 A375 24H-ncgc00182388-01-10.0
Homo sapiens, Enrichr library LINCS L1000 Chem Pert

Set type: genes differentially expressed after treatment with a drug or compound
Resource: https://clue.io/

Up-regulated or higher (63):
COIL, BTN3A3, ADRA1A, CLCNKB, LOX, ACSF2, IGHM, COL4A3, HCCS, ERLIN1, UBR7, ING1, MLN, ARID4B, ITGB1, CUL9, APEH, CNMD, DCN, PTK2B, TBC1D1, TJAP1, AGER, IL16, TIMP3,
HUNK, SRCAP, ITGA2, PATJ, KRT4, KIF22, INF2, KCNN4, UMPS, TNFSF13, APBA1, AFF1, HSPA1L, ZNF329, PRMT2IP, SEC63, TM4SF1, P4HA2, ITGA2B, AASS, ALDOB, KDM5B, DTL, PLCE1, EHD2,
CYP2C9, WASHC3, NR0B2, MSX1, PPCDC, PAX4, KCNMA1, CDHR1, ABI2, PRPF4, NR0B1, EPS15, CPD

Down-regulated or lower (91):
AAK1 AASDHPPT ABCD1 ABCG1 ABLIM1 ADCY2 ADGRE5 AKAP6 AKR1C1 AKT1 ALPK1 AP1M2 AP3S2 APOC4 ARHGAP11A ARHGAP25 ARHGAP33 ASAP3 ASH1L ASPH ATF7IP BDH2 BHMT2 BMP2K BRCA2
CADM4 CALM1 CAPRIN1 CAPRIN2 CCDC33 CCDC40 CCL5 CDC14B CDC45 CDKN2D CIB2 CLIC4 CLN3 CNOT6 CRIPT CRYGA CRYGC DCAF13 DCK DCP1A DCPS DDR2 DEPDC5 DLK2 DNAJC22
DNPH1 DNTTIP2 DPY19L2P2 DUSP3 DUSP4 DYRK1B EAF2 EBP EEF1D EHMT1 EPS15L1 ERLIN1 EXTL1 EXTL3 FMO2 GAR1 GYPA HBB HFE HNRNPL HSPA1A ITGB3BP LSR MELK NALF2
PIN1 RAB27A RETREG2 RMC1 SATB1 SESN1 STX1A TMEM109 ZDHHC6 ZNF783 ZNF79 ZNHIT2 ZNHIT6 ZSCAN12 ZSCAN16 ZYX
